# BRD-A18328003_GDC-0980_MCF7_3_h_10_um

Organism: Homo sapiens
Source: Harmonizome dataset LINCS L1000 CMAP Signatures of Differentially Expressed Genes for Small Molecules
Set type: small molecule perturbation
Association: gene-small molecule associations by differential expression of gene following small molecule perturbation
Measurement: gene expression by L1000 assay

Increased expression (72):
1060P11.3, ABCC5, ACSL1, ADGRF5, AKR1C3, AMIGO2, APOD, AQP1, BST2, BTN3A2, CA12, CD36, COPS7A, CXCL14, CXCL9, DDX3Y, DEPP1, E2F2, EPS8, ERAP2, FADS1, FOXN3, GNS, GREB1, H2BC8,
HERPUD1, HLA-DQA1, HNMT, HSD17B11, IFI27, IFI44, IFI44L, IGF1R, IGFBP2, IGFBP5, IRS2, KDM3A, KIF14, KRT18, LEPROT, MAP3K5, MTUS1, MYCBP2, MYLIP, NEBL, NR3C1, OSBPL8, PAN2, PCK1, PDGFD,
PDGFRL, PDK4, PLCB1, PNMA2, RBM47, RGS5, RPS4Y1, SCNN1A, SFRP4, SPOCK1, STAT1, TAX1BP1, TFEC, TLR4, TMEM176B, TMT1A, TNFAIP6, TNFSF10, TXNIP, VCAM1, VCAN, VEGFA

Decreased expression (40):
- PHLDA2 (pleckstrin homology like domain family A member 2)
- EIF5A (eukaryotic translation initiation factor 5A)
- PSENEN (presenilin enhancer, gamma-secretase subunit)
- STMN2 (stathmin 2)
- LCN2 (lipocalin 2)
- ACTG2 (actin gamma 2, smooth muscle)
- CHIC2 (cysteine rich hydrophobic domain 2)
- CES1 (carboxylesterase 1)
- XIST (X inactive specific transcript)
- EPB41L4B (erythrocyte membrane protein band 4.1 like 4B)
- POLE2 (DNA polymerase epsilon 2, accessory subunit)
- CTBP1 (C-terminal binding protein 1)
- PCSK6 (proprotein convertase subtilisin/kexin type 6)
- PI3 (peptidase inhibitor 3)
- EGR1 (early growth response 1)
- CXCL8 (C-X-C motif chemokine ligand 8)
- POLR2I (RNA polymerase II subunit I)
- PSMD10 (proteasome 26S subunit, non-ATPase 10)
- CLC (Charcot-Leyden crystal galectin)
- NR4A2 (nuclear receptor subfamily 4 group A member 2)
- IER5 (immediate early response 5)
- ORM1 (orosomucoid 1)
- ADRB2 (adrenoceptor beta 2)
- NELL2 (neural EGFL like 2)
- ADH5 (alcohol dehydrogenase 5 (class III), chi polypeptide)
- MMP9 (matrix metallopeptidase 9)
- BEX3 (brain expressed X-linked 3)
- SPP1 (secreted phosphoprotein 1)
- RGS2 (regulator of G protein signaling 2)
- SLPI (secretory leukocyte peptidase inhibitor)
- CXCL1 (C-X-C motif chemokine ligand 1)
- S100A8 (S100 calcium binding protein A8)
- S100A9 (S100 calcium binding protein A9)
- S100A7 (S100 calcium binding protein A7)
- RRS1 (regulator of ribosome synthesis 1)
- EGR2 (early growth response 2)
- ADO (2-aminoethanethiol dioxygenase)
- EVL (Enah/Vasp-like)
- SNAP25 (synaptosome associated protein 25)
- TUBB2A (tubulin beta 2A class IIa)
